Pimasertib
Homo sapiens, Enrichr library LINCS L1000 Chem Pert Consensus Sigs

Set type: genes differentially expressed after treatment with a drug or compound
Resource: https://maayanlab.cloud/sigcom-lincs/#/Download

Up-regulated or higher (248):
NDUFAF3, NDNF, LBH, SMARCA1, CCL2, FADS2, SERPINF1, TPM1, CLIP2, EDEM1, TBCA, MT1M, PDZK1IP1, CA2, TRIM14, PDP1, TFPI2, SOD2, SYT11, G0S2, ERAP1, SELL, FLRT3, MACF1, LOXL1,
POR, S100A12, RARRES2, TAX1BP1, ARMCX3, EZR, ABHD2, GSDME, SLC1A1, IFI27, DNAJC12, FXYD5, CTSH, HK1, KIF1A, DKK1, CKAP4, AP1S2, SERPINE2, PDIA5, MOXD1, MMP7, GAP43, ITGA6, BLVRB,
MAP7, VCAN, PSG5, NMU, CAMP, MLLT11, TRIB2, SLC4A4, ECI2, SH3BGR, PNP, HMOX1, VCL, CEACAM1, NIT2, SLC47A1, RETREG1, FEM1C, FGG, RBP1, SOCS2, CERS2, GAL, DLC1, POU4F1,
DNAJB2, ARPP19, FBLN5, ZKSCAN1, TYRP1, CEBPB, DNAJA3, DERA, MAMLD1, NDRG4, NVL, GOT2, NSG1, NDRG1, LXN, ERBIN, JUNB, RABAC1, PON3, SLC39A8, CSRP2, BBOX1, TMEM176B, OPTN, MRPS16,
SLC44A4, AR, AUTS2, GREM1, ZC3HAV1, PRKCQ, OPN3, AHCYL1, LAMP5, CIB1, STEAP1, RHOB, PJA2, PNMA2, ISG20, MSX1, CPEB1, ACAA1, ME2, CXADR, REEP1, HERPUD1, PMP2, TNFAIP6, PXDN,
MSN, PDGFA, HMGCS2, BIN1, PROM1, BHLHE41, ENPP1, PMEPA1, NRN1, SORD, HLA-DQA1, HSD17B2, SGCB, ETNPPL, FKBP1B, ASPA, HEBP1, TAX1BP3, DKK3, MSRA, PLSCR3, ADAM10, BIRC3, DHRS3, ABCA5,
MFAP3L, VCAM1, CD99, PRUNE2, ALOX5, UGT2B17, GATM, TAF10, TCTN1, LAMA3, ID1, ZFP36L1, TSPO, GMPR, REXO2, KMO, VAMP3, SLPI, ID3, CDK14, HOXB7, TRIP6, LEF1, UGT2B15, HSD11B1,
GPM6B, CAST, EPHA4, PNMT, APOC2, EIF5A, NUDCD3, CYFIP2, SLC12A7, MME, FASN, MAOB, BMP4, SORL1, NDUFS7, MAF, HERC6, SEMA5A, NR1D2, UQCRQ, FAS, P2RX4, ABLIM1, KLHDC10, HOXC6,
CFI, TSC22D2, CHAC1, DIRAS3, FABP7, PDZD8, HS3ST1, CAMK2N1, CHI3L1, SLC16A4, UCHL1, ABHD6, EHD4, WIF1, ABCA8, TMEM176A, LTF, PIP5K1B, PRAME, SPOCK2, SLC12A1, CXCR4, CRK, AK4, AQP9,
RPS6KA2, EDF1, ALOX5AP, ADRB2, ACSM3, SERPINA5, RASA1, BEX4, RRAS2, ATP6V0E2, WASL, CCR7, FLNB, GLDC, UGT2B28, SPOCK1, S100A13, HP, SCG5, GYPC, SKAP2, TSKU, NR2F6

Down-regulated or lower (244):
DACH1, SMTN, SNRNP25, HLTF, LMO4, MKI67, KIAA0753, FUT9, PLIN1, PIK3C2B, LAMC1, NEK2, SORBS1, SMYD3, MYH11, CENPF, HHEX, FOSB, ADH1B, LRP5, HMGA2, SPP1, DSP, LRP12, MSH2,
MMP2, ITIH5, CLGN, PDLIM3, SLCO4A1, RBPMS, ACP5, ENPP2, MCM6, ASF1B, GZMB, KIF11, ATAD2, CCL4, SEMA4C, PLN, ASPN, DCUN1D4, MUC5B, MFAP5, TNNC2, LPAR2, KCTD12, ATP2A2, TNNT1,
TCN1, PALMD, MEF2C, JAG1, SFRP1, KIFC1, RAB4A, SPRY2, IGFBP1, KRT18, HSPB8, DUSP2, MYOF, COL4A6, PCOLCE2, HDGFL3, NDC80, DEPTOR, MYC, DUSP6, DUSP5, NCAPH, SFN, UPK1B, CDH1,
DES, AGR2, APOLD1, CASQ2, TSPAN4, PLXNA2, SPRY1, G6PD, CTSC, RRS1, CD8A, BORA, ADGRE5, PIP, WASF3, ANPEP, ZNF423, NFATC3, CYP1B1, LRBA, FXYD2, FZD5, TSEN2, GPSM2, AOC3,
CDC25B, TMPRSS3, C2CD5, CCNE2, ABCC5, CENPE, LHX1, KRT14, CD40, PPP1R16B, RPL39L, RFC4, PDGFRL, FHL1, NCAPD3, HSPA1A, PDGFC, PRR4, NCALD, UCHL3, METRN, GAS1, TFF3, ZDHHC11, HSPA6,
TFF1, ASPM, KCNK1, CP, TTN, PHLDA1, SYNM, CASP7, NQO1, NR1H3, COL3A1, FKBP5, NPTX2, ST18, STATH, CLU, TNNI2, HMGB3, CD70, NOTCH3, MTCL1, LGALS3, KRT23, NPIPB3, IGFBP2,
KIF23, ITGAV, FLNA, SVIL, ADIPOQ, COL14A1, KPNA2, UBR7, SMC4, ZNF395, MAGEA3, MXRA7, AGTR1, AGL, PTPRM, MSMB, KRT15, LYZ, GOLGA8A, MCM10, NCAPG2, TUBB6, HSPA8, TXNRD1, PLK1,
CD9, DEK, AREG, SQLE, SRGN, TUBGCP3, PRKCH, ADAM9, DPT, COQ8A, LEP, COXFA4L2, EGFL6, EXT1, ADGRA3, DSG2, ESPL1, IARS2, BACE2, EGR3, TFRC, GTF3A, KLF5, COL6A2, RPL10,
UGP2, RPS5, IDE, PCNA, SELENOP, TSPAN7, L1CAM, MAGEA6, STUB1, VANGL1, DMD, RAD51C, CLDND1, EOGT, RBM3, CHRDL1, CNN1, TOP2A, SNRPB, POLE2, CYP1A1, DKC1, TIAM1, FEN1, KIF15,
TMEM243, CDV3, TKT, ACTG2, GMDS, CRYBG3, PLCB1, BTBD3, MYT1L, NKG7, RTN2, TUBA1A, WDR3, BPHL, NBEA, PTP4A3, SEMA3F, FCGR2B, MGP
